Organism: Homo sapiens
Source: Enrichr library LINCS L1000 Chem Pert
Set type: genes differentially expressed after treatment with a drug or compound
Resource: https://clue.io/

Up-regulated or higher (115):
- ACAT2 (acetyl-CoA acetyltransferase 2)
- ACOT9 (acyl-CoA thioesterase 9)
- ADAMTS8 (ADAM metallopeptidase with thrombospondin type 1 motif 8)
- AHCYL2 (adenosylhomocysteinase like 2)
- ALMS1 (ALMS1 centrosome and basal body associated protein)
- ALPG (alkaline phosphatase, germ cell)
- ANXA11 (annexin A11)
- AOX1 (aldehyde oxidase 1)
- APAF1 (apoptotic peptidase activating factor 1)
- APMAP (adipocyte plasma membrane associated protein)
- APOE (apolipoprotein E)
- ARID4B (AT-rich interaction domain 4B)
- ARIH2 (ariadne RBR E3 ubiquitin protein ligase 2)
- ATOSB (atos homolog B)
- ATP11B (ATPase phospholipid transporting 11B (putative))
- ATXN1 (ataxin 1)
- BABAM2 (BRISC and BRCA1 A complex member 2)
- BCKDHB (branched chain keto acid dehydrogenase E1 subunit beta)
- BCL7B (BAF chromatin remodeling complex subunit BCL7B)
- C14orf93 (chromosome 14 open reading frame 93)
- C6orf62 (chromosome 6 open reading frame 62)
- C9ORF38
- CA12 (carbonic anhydrase 12)
- CACNA1D (calcium voltage-gated channel subunit alpha1 D)
- CCL18 (C-C motif chemokine ligand 18)
- CDC14B (cell division cycle 14B)
- CDC25A (cell division cycle 25A)
- CDKN2A (cyclin dependent kinase inhibitor 2A)
- CEP104 (centrosomal protein 104)
- CINP (cyclin dependent kinase 2 interacting protein)
- CMPK1 (cytidine/uridine monophosphate kinase 1)
- CNOT4 (CCR4-NOT transcription complex subunit 4)
- CNPPD1 (cyclin Pas1/PHO80 domain containing 1)
- COPS7B (COP9 signalosome subunit 7B)
- COPS8 (COP9 signalosome subunit 8)
- CPNE3 (copine 3)
- CTAG2 (cancer/testis antigen 2)
- CTNNA1 (catenin alpha 1)
- DAG1 (dystroglycan 1)
- DDX19A (DEAD-box helicase 19A)
- DDX27 (DEAD-box helicase 27)
- DKK3 (dickkopf Wnt signaling pathway inhibitor 3)
- DPP4 (dipeptidyl peptidase 4)
- DPY19L2P2 (DPY19L2 pseudogene 2)
- EDA (ectodysplasin A)
- ELAVL4 (ELAV like RNA binding protein 4)
- ENPP1 (ectonucleotide pyrophosphatase/phosphodiesterase 1)
- EPS8L1 (EPS8 signaling adaptor L1)
- FLAD1 (flavin adenine dinucleotide synthetase 1)
- FRMD4B (FERM domain containing 4B)
- GALR2 (galanin receptor 2)
- GAPDH (glyceraldehyde-3-phosphate dehydrogenase)
- GHR (growth hormone receptor)
- GOLGA1 (golgin A1)
- GOLGB1 (golgin B1)
- GYG2 (glycogenin 2)
- HAVCR1 (hepatitis A virus cellular receptor 1)
- HLA-DRA (major histocompatibility complex, class II, DR alpha)
- HMBS (hydroxymethylbilane synthase)
- HMGXB4 (HMG-box containing 4)
- HNRNPL (heterogeneous nuclear ribonucleoprotein L)
- IFT81 (intraflagellar transport 81)
- IGF1R (insulin like growth factor 1 receptor)
- IL1R2 (interleukin 1 receptor type 2)
- IL6ST (interleukin 6 cytokine family signal transducer)
- IPO13 (importin 13)
- IQGAP1 (IQ motif containing GTPase activating protein 1)
- ITCH (itchy E3 ubiquitin protein ligase)
- ITGA8 (integrin subunit alpha 8)
- ITGB4 (integrin subunit beta 4)
- KCNQ1 (potassium voltage-gated channel subfamily Q member 1)
- KIF17 (kinesin family member 17)
- KRT31 (keratin 31)
- MAP3K4 (mitogen-activated protein kinase kinase kinase 4)
- MELK (maternal embryonic leucine zipper kinase)
- MIF (macrophage migration inhibitory factor)
- MINDY1 (MINDY lysine 48 deubiquitinase 1)
- MRM2 (mitochondrial rRNA methyltransferase 2)
- NAXD (NAD(P)HX dehydratase)
- NFIB (nuclear factor I B)
- NOTCH1 (notch receptor 1)
- NPFF (neuropeptide FF-amide peptide precursor)
- NPM1 (nucleophosmin 1)
- NRG1 (neuregulin 1)
- PIGF (phosphatidylinositol glycan anchor biosynthesis class F)
- PIK3R3 (phosphoinositide-3-kinase regulatory subunit 3)
- PLXND1 (plexin D1)
- PNP (purine nucleoside phosphorylase)
- POGLUT2 (protein O-glucosyltransferase 2)
- PPP1R3D (protein phosphatase 1 regulatory subunit 3D)
- PRKCI (protein kinase C iota)
- PSG1 (pregnancy specific beta-1-glycoprotein 1)
- PTK2B (protein tyrosine kinase 2 beta)
- RASA1 (RAS p21 protein activator 1)
- RETREG2 (reticulophagy regulator family member 2)
- RIPOR1 (RHO family interacting cell polarization regulator 1)
- SEPTIN6 (septin 6)
- SHTN1 (shootin 1)
- SLC35F6 (solute carrier family 35 member F6)
- SPAG7 (sperm associated antigen 7)
- STAMBP (STAM binding protein)
- STUM (stum, mechanosensory transduction mediator homolog)
- TAF7L (TATA-box binding protein associated factor 7 like)
- TAF9B (TATA-box binding protein associated factor 9b)
- TAOK2 (TAO kinase 2)
- TENT4A (terminal nucleotidyltransferase 4A)
- TFCP2 (transcription factor CP2)
- TLR5 (toll like receptor 5)
- TMEM230 (transmembrane protein 230)
- TMEM259 (transmembrane protein 259)
- WASHC3 (WASH complex subunit 3)
- ZNF821 (zinc finger protein 821)
- ZNF83 (zinc finger protein 83)
- ZNF862 (zinc finger protein 862)
- ZNF91 (zinc finger protein 91)

Down-regulated or lower (124):
PEX5, ARHGAP22, CACNG5, AASDHPPT, NUCB2, KDSR, NUP98, TOP2A, ATG4A, CDC25B, ALX3, CRYZ, KIR2DL2, ATF4, PPAN, RFX5, ATP8B2, APOC4, ARHGAP25, RAP1GAP, ISG20, ARHGAP19, CCDC81, MAP1LC3C, MMP2,
TCF12, CHRNG, HDAC6, LINC01565, SHB, JPT2, LILRB2, IL22RA1, ACTL6B, IFNA14, ARL3, NOSIP, MEAK7, ASGR2, IRX5, PPP1CA, CLN8, EPRS1, GRM1, KLK2, DDAH1, DNAJC6, HAX1, TCF3, KDM6A,
MFAP3L, DENR, GAPDH, EPHB1, BHLHE40, PTGDR, ALG12, CHD7, BCL10, PDE4DIP, BCKDK, PRRC2C, IKBKB, CDH6, OXSM, CCR9, AK4, BLK, PTGES, COPS2, UTP25, ATRAID, HEMK1, SLC5A6, FAM131B,
CDC45, BABAM2, HBB, ATP6V0E1, KIF5C, CFLAR, KDELR3, CCZ1, HSPA13, LSM5, NUDT9, CDC14A, ATP6V1C1, NCKAP1, NPAS2, DICER1, HLA-DMA, KDM4A, BICD2, ARHGEF10, BAD, CCDC25, BRCA2, VIPAS39, ARHGAP33,
ILK, CLCA1, NTS, PDK3, ASIC2, ACO2, HSD17B11, CREB1, SEMA3B, PTGER3, PMM2, MLL4, SH3BP5, AKR1A1, BCR, NRP2, DOCK6, KNL1, AKIRIN2-AS1, BLCAP, CD244, RITA1, SLC13A4, LOC100134713

Gene list: CPC015 SKB 24H-scriptaid-10.0
